Organism: Homo sapiens
Source: Enrichr library RNA-Seq Disease Gene and Drug Signatures from GEO
Set type: genes differentially expressed between conditions of a GEO RNA-seq study
Resource: http://www.ncbi.nlm.nih.gov/geo/

Up-regulated or higher (497):
ABCA1, ABCA6, ABCA8, ABI3BP, ACSL1, ACTB, ACTG1, ACTN4, ACTR3, ADAM9, ADAMTS1, ADAMTS15, ADAMTS2, ADAMTS5, ADAMTSL4, ADARB1, ADD1, ADD3, ADGRD1, ADH1B, ADH5, ADM, AHCTF1, AHNAK, AKAP13,
AKR1C1, AL513122, ALCAM, ALDH2, ANGPT1, ANKRD13A, ANKRD28, ANPEP, ANTXR1, ANTXR2, ANXA1, ANXA2, ANXA4, ANXA5, ANXA6, AOX1, AP1M1, APBB2, APCDD1, APLP2, ARHGAP29, ARHGEF12, ARL6IP5, ARPC5, ASPH,
ATL3, ATP1A1, ATP2A2, ATP2B1, ATP5F1B, B2M, BIRC6, BNIP3, BNIP3L, BZW1, C1orf21, C1R, C1S, C3, C7, CA12, CALCOCO2, CALD1, CALU, CAMK2D, CAMK2N1, CAP1, CAPZB, CAST, CAT,
CAV1, CAVIN1, CCBE1, CCDC69, CCN2, CCND1, CCNL2, CD151, CD302, CD46, CD59, CD81, CD82, CDC14B, CDC50A, CDIPT, CDV3, CEBPD, CELF2, CEMIP, CFH, CFLAR, CHD3, CITED2, CLIC4,
CLIP1, CLSTN1, CLTC, CMPK1, CNN2, CNN3, CNOT12, COL18A1, COL4A1, COL4A2, COL5A2, COL7A1, COL8A1, CORO1C, CORO6, CPD, CPED1, CPNE3, CPT1A, CREB3L2, CRIM1, CRISPLD2, CRTAP, CSDE1, CTNNB1,
CTSB, CTSC, CTSL, CYBRD1, CYTH3, DAAM2, DDIT4, DDR2, DDX17, DDX5, DENND2A, DEPP1, DHCR24, DHRS3, DKK3, DOCK11, DSEL, DST, DSTN, DUSP1, DUSP3, DYNC1H1, ECE1, EHD2, EIF1,
EIF3A, EIF4B, EIF4EBP2, EIF4G2, ELL2, ELN, EMP1, ENAH, ENDOD1, ENO1, EPHB6, ERGIC1, ERRFI1, ESYT2, FAT4, FBLN1, FBN1, FBN2, FBXO32, FERMT2, FGD4, FGFR1, FIBIN, FKBP5, FLNA,
FNDC3B, FOSL2, FOXN3, FOXO3, FSTL1, FSTL3, FTH1, GALNT10, GALNT15, GALNT2, GAPDH, GASK1B, GBE1, GLS, GLUL, GNB4, GPRC5B, GPX3, GRK5, GSN, GTF2IP4, H6PD, HEATR5A, HEG1, HIF1A,
HIGD1A, HIPK2, HLA-E, HNRNPA1, HNRNPA2B1, HS2ST1, HSD11B1, HUWE1, IGF1R, IGF2R, IGFBP4, IL1R1, IL6ST, INPP5A, IRS1, IRS2, ITGAV, ITGB1, ITGB5, ITGBL1, ITM2B, ITPR1, JADE1, JAK1, KANK2,
KDSR, KIF13A, KIF1C, KIF5B, KLF13, KLF15, KLF6, KLF9, KTN1, LAMA2, LAMA4, LAMB1, LAMC1, LARP1, LASP1, LBH, LDHA, LEPROT, LHFPL6, LMCD1, LMOD1, LOX, LPAR1, LPIN1, LPP,
LRP1, LRRFIP2, LTBP1, MACF1, MAN1A1, MAOA, MAP4, MAT2A, MAVS, MBNL1, MCL1, MEDAG, MFGE8, MGAT1, MGST1, MMD, MME, MMP14, MORF4L2, MRGPRF, MSRB3, MT-ATP6, MT-CO2, MT-CO3, MT-CYB,
MT-ND1, MT-ND2, MT-ND4, MT-ND4L, MT-ND5, MT-ND6, MT2A, MTDH, MTPN, MTSS1, MTSS2, MXRA7, MYADM, MYL12A, MYL6, MYLK, MYO1C, MYOF, NAMPT, NAP1L1, NBL1, NCKAP1, NDFIP1, NEXN, NF2,
NFE2L1, NFIL3, NIBAN2, NID1, NNMT, NOTCH2, NPEPPS, NPR3, NR2F2, NTN1, NTN4, NUDT4, ORMDL1, OSBPL8, OSMR, PALLD, PALM2AKAP2, PAPPA, PARVA, PCSK2, PCYOX1, PDGFRA, PDGFRB, PDK4, PDLIM1,
PDLIM5, PDPN, PEAK1, PER1, PFKFB3, PGAM1, PGK1, PHC2, PHLDB1, PIK3R1, PKD1, PKD2, PKDCC, PLEC, PLXDC2, PLXNB1, PNPLA2, PPP1CB, PRKAA1, PRKAR1A, PRPF8, PRUNE2, PSAP, PTPN11, PTPRG,
PTPRS, PTX3, PXDN, PYGB, QKI, RAB31, RAF1, RAI14, RANBP9, RARRES1, RBPMS, RCAN1, REV3L, RHOB, RHOBTB3, RHOQ, ROCK2, RPL10, RPL39, RPLP0, RPS27A, RPS6KA2, RTN4, RUNX1, SAMD4A,
SAMHD1, SASH1, SAT1, SCARA5, SCARB2, SCN7A, SCRN1, SEC62, SELENOP, SEMA3C, SERBP1, SERINC1, SERINC3, SERPINA3, SERPING1, SETD7, SFRP1, SGCB, SH3D19, SH3PXD2A, SH3PXD2B, SHC3, SLC16A7, SLC1A5, SLC38A1,
SLC38A2, SLC44A1, SLC44A2, SLC7A6, SLC7A8, SMARCD2, SMIM14, SNAI2, SNTB2, SOD2, SORT1, SOS1, SPARCL1, SPOCK1, SPON1, SPTAN1, SPTBN1, SPTSSA, SRPX, SSH2, STARD7, STAT3, STC2, STEAP1, STEAP2,
STOM, STON1, SULF1, SUN2, SVEP1, SYNE1, SYNPO2, TACC1, TAGLN2, TAOK1, TBC1D16, TBX2, TCEAL4, TCF21, TEAD1, TEX2, TFPI, TFRC, TGFBR1, TGFBR2, TGFBR3, THBS1, TIMP2, TIMP3, TJP2,
TLN1, TM9SF3, TMBIM1, TMBIM6, TMEM123, TMEM47, TMT1A, TMTC1, TNPO1, TPI1, TPM4, TPT1, TRAK2, TRAM1, TRAM2, TSC22D1, TSC22D3, TWIST2, TWSG1, TXNIP, TXNRD1, UBC, UBE2H, UBR5, UGP2,
UHMK1, ULK2, USP33, USP53, USP9X, VCAN, VCL, VGLL3, VPS13D, WDR1, WIPI1, YAP1, YBX3, YWHAQ, YWHAZ, ZBTB47, ZEB1, ZFAND5, ZFP36L2, ZHX3, ZNF106, ZYX

Down-regulated or lower (497):
ABR, AC090094, ACIN1, ACKR4, ACSL3, ADAM12, ADAM33, ADAMTS14, ADAMTSL1, ADCY1, ADGRA2, AEBP1, AGT, AHNAK2, AK1, AKAP12, AKR1B1, AKR1C3, AL513122, ALDH1A1, ALDH1A3, AMOT, ANGPTL2, ANK2, ANO1,
APP, APPL2, ARAP1, ARHGAP28, ARHGEF2, ARHGEF40, ARID5B, ARRDC4, ATF4, ATF5, BASP1, BDKRB2, BGN, BMP2K, BMPER, BNC2, BTN3A1, C12orf75, C14orf132, C4A, C6orf89, CACNA1C, CALM2, CALM3, CALR,
CAPN2, CAPRIN1, CBX5, CCDC14, CCDC80, CCKAR, CCL2, CCN1, CCN3, CCN5, CD276, CD44, CD63, CDH11, CDH6, CDK4, CDK5RAP2, CDKN1A, CDKN2B, CDON, CES2, CHD4, CHN1, CHRM2, CIC,
CLDN11, CNTNAP1, COL12A1, COL14A1, COL15A1, COL16A1, COL1A2, COL3A1, COL5A1, COL6A1, COL6A2, COL6A3, COL6A6, CORO2B, CPE, CPZ, CRABP2, CREB3L1, CSPG4, CTSA, CTSK, CTTN, CXCL12, DAAM1, DAB2,
DCN, DDB1, DDB2, DENND2B, DLC1, DNASE1, DNM1, DPP4, DRAM1, DYNLL1, ECM1, EDA2R, EEF1A1, EEF1D, EEF1G, EEF2, EFEMP1, EFEMP2, EGFL6, EGR1, EHBP1, EIF3C, EIF3L, EIF5B, EMP3,
ENG, ENPP2, EPAS1, EPHB4, EPRS1, ETHE1, EXOC7, EXT1, F2RL2, FADS2, FAM171B, FILIP1L, FMOD, FN1, FSCN1, FST, FTL, FYCO1, FZD7, GALNT16, GARS1, GAS7, GBA1, GDF10, GDF5,
GFRA1, GNAS, GNPDA1, GNPTAB, GOLM1, GPC1, GPC6, GPNMB, GPSM1, GPX4, GPX8, GRAMD4, GREM1, GRN, GXYLT2, HDGF, HDLBP, HLA-A, HLA-B, HLA-C, HMGA1, HMOX1, HSP90AA1, HSP90AB1, HSP90B1,
HSPA1B, HSPA5, HSPA8, HSPB6, HTRA1, HYOU1, IARS1, IFI16, IGF2, IGFBP3, IGSF10, IMPDH2, IPO5, IRAG1, ISLR, ITGA11, ITGA7, ITGB1P1, ITGB8, ITIH5, KAZALD1, KCNMA1, KCTD12, KIAA0930, KIRREL1,
LAMB2, LAMP1, LARGE1, LAYN, LDB1, LDB2, LGALS1, LGALS3, LGALS3BP, LHFPL2, LMNA, LMO4, LOXL1, LOXL2, LRRC15, LRRC17, LRRC32, LRRN4CL, LTBP2, LUM, LY6E, MAGED1, MAN1C1, MAP1A, MAP1B,
MAP3K7CL, MAPK3, MARCKS, MARS1, MASP1, MAST4, MATR3, MDGA1, MDK, MDM2, MEGF6, MEIS2, MEST, MFAP4, MID1, MMP1, MMP2, MOXD1, MRC2, MT-CO1, MTCL1, MTRNR2L12, MYH10, MYO10, MYO18A,
MYO1D, NACA, NAV2, NBPF10, NBPF14, NCAM2, NEDD4L, NEK6, NES, NFASC, NFATC4, NFIX, NIBAN1, NONO, NPM1, NQO1, NR3C1, NT5E, NUCB2, NUCKS1, NUMA1, NUPR1, NXN, NYNRIN, OGN,
OLFML1, OLFML2A, OPTN, OSBPL1A, OSBPL3, OSR2, P3H1, PABPC1, PAMR1, PCDH18, PCNA, PCOLCE, PDCD4, PDE4DIP, PDE5A, PDIA3, PDIA4, PDIA6, PEA15, PFDN5, PFN2, PHGDH, PHLDA1, PIK3R2, PKIG,
PKM, PLD3, PLEKHA4, PLPP3, PLXDC1, PLXNB2, PLXNC1, PMP22, PODN, POSTN, PPDPF, PPIB, PRELP, PRNP, PRPS1, PRRC2C, PRRX1, PRSS12, PRSS23, PRSS35, PSAT1, PSG5, PTDSS1, PTGIS, PTK7,
PTMA, PTN, PTPRF, QPRT, QSOX1, RAB7A, RACK1, RALY, RANBP3, RAP2B, RARRES2, RASL12, RASSF2, RBM5, RBMX, RBPJ, RCAN2, RDH10, RECK, RGL1, RGMB, RHOJ, RND3, RP11-777B9, RPL10A,
RPL11, RPL12, RPL13, RPL13A, RPL14, RPL15, RPL17, RPL18, RPL19, RPL21, RPL23, RPL23AP42, RPL26, RPL27, RPL27A, RPL28, RPL29, RPL3, RPL30, RPL32, RPL35, RPL36A, RPL37, RPL4, RPL41,
RPL6, RPL7, RPL7A, RPL9P8, RPLP1, RPS11, RPS15, RPS15A, RPS16, RPS18, RPS2, RPS20, RPS24, RPS27, RPS4X, RPS5, RPS6, RPS8, RPSA, S100A13, SACS, SARS1, SCARA3, SCD, SDC3,
SDC4, SEC31A, SEC61A1, SECTM1, SEL1L3, SEMA3B, SEMA5A, SERPINE1, SERPINE2, SERPINH1, SESN2, SGCD, SH2D4A, SH3BP5, SHMT2, SIPA1L1, SLC35E2B, SLC39A10, SLC39A7, SLC4A7, SLC7A14, SLIT3, SMAD3, SMTN, SMURF2,
SNHG32, SNRNP200, SNX9, SOD3, SOX4, SPARC, SPEG, SPON2, SQSTM1, SREBF1, SREBF2, SRSF2, SSC5D, ST13, STIM2, STK17A, SULF2, SVIL, SYNPO, TBX18, TCTN3, TENM4, THBS2, THSD4, TIMP1,
TKT, TMEM119, TMEM35A, TMSB10, TMSB4X, TNC, TNFRSF10B, TNFRSF11B, TNFRSF19, TNIK, TNS3, TP53BP1, TPBG, TPGS2, TPP1, TPST1, TRIOBP, TTC3, TTYH3, TUBA1A, TUBA1B, TUBA1C, TUBB, TUBB3, TUBB4B,
U2AF2, UACA, UBA52, UBB, VASN, VAT1, VCAM1, VDR, VEGFA, VEGFC, VIM, WARS1, WNT2, WNT5A, XPC, XPO7, XPOT, YARS1, YBX1, ZMAT3, ZMIZ1, ZNF521

Gene set: Albuterol & Dexamethasone Human Airway Smooth Muscle Cells 1uM-18hrs GSE52778
Study: GSE52778
